Organism: Homo sapiens
Source: Enrichr library LINCS L1000 Chem Pert
Set type: genes differentially expressed after treatment with a drug or compound
Resource: https://clue.io/

Up-regulated or higher (127):
- ADD3 (adducin 3)
- AGT (angiotensinogen)
- AKR7A2 (aldo-keto reductase family 7 member A2)
- AMFR (autocrine motility factor receptor)
- AOC3 (amine oxidase copper containing 3)
- AQP1 (aquaporin 1 (Colton blood group))
- ASAH1 (N-acylsphingosine amidohydrolase 1)
- ASPN (asporin)
- ATP2C1 (ATPase secretory pathway Ca2+ transporting 1)
- ATRAID (all-trans retinoic acid induced differentiation factor)
- ATXN1 (ataxin 1)
- BEX1 (brain expressed X-linked 1)
- C1R (complement C1r)
- CCL5 (C-C motif chemokine ligand 5)
- CCL8 (C-C motif chemokine ligand 8)
- CCN2 (cellular communication network factor 2)
- CD3D (CD3 delta subunit of T-cell receptor complex)
- CD3E (CD3 epsilon subunit of T-cell receptor complex)
- CD47 (CD47 molecule)
- CD8A (CD8 subunit alpha)
- CFD (complement factor D)
- CHI3L1 (chitinase 3 like 1)
- CKLF (chemokine like factor)
- CLDN10 (claudin 10)
- CLU (clusterin)
- COL1A2 (collagen type I alpha 2 chain)
- COL5A2 (collagen type V alpha 2 chain)
- COL6A1 (collagen type VI alpha 1 chain)
- CP (ceruloplasmin)
- CPD (carboxypeptidase D)
- CRTAP (cartilage associated protein)
- CST7 (cystatin F)
- CTSD (cathepsin D)
- CXCL10 (C-X-C motif chemokine ligand 10)
- CXCL5 (C-X-C motif chemokine ligand 5)
- CXCL9 (C-X-C motif chemokine ligand 9)
- DDHD2 (DDHD domain containing 2)
- EGR1 (early growth response 1)
- EIF4EBP1 (eukaryotic translation initiation factor 4E binding protein 1)
- EIF5A (eukaryotic translation initiation factor 5A)
- ENO2 (enolase 2)
- ENPEP (glutamyl aminopeptidase)
- ESR1 (estrogen receptor 1)
- FBLN1 (fibulin 1)
- FCGR1BP (Fc gamma receptor Ib, pseudogene)
- FCGR3B (Fc gamma receptor IIIb)
- FGG (fibrinogen gamma chain)
- FOS (Fos proto-oncogene, AP-1 transcription factor subunit)
- FXYD2 (FXYD domain containing ion transport regulator 2)
- GNG10 (G protein subunit gamma 10)
- GPNMB (glycoprotein nmb)
- GPX1 (glutathione peroxidase 1)
- GPX3 (glutathione peroxidase 3)
- GRIA2 (glutamate ionotropic receptor AMPA type subunit 2)
- GUCY1B1 (guanylate cyclase 1 soluble subunit beta 1)
- GUK1 (guanylate kinase 1)
- GZMH (granzyme H)
- H1-2 (H1.2 linker histone, cluster member)
- H3C10 (H3 clustered histone 10)
- HACD1 (3-hydroxyacyl-CoA dehydratase 1)
- HBB (hemoglobin subunit beta)
- HCAR3 (hydroxycarboxylic acid receptor 3)
- HEXB (hexosaminidase subunit beta)
- HLA-DQA1 (major histocompatibility complex, class II, DQ alpha 1)
- HSPB8 (heat shock protein family B (small) member 8)
- IDO1 (indoleamine 2,3-dioxygenase 1)
- IFI6 (interferon alpha inducible protein 6)
- IFITM1 (interferon induced transmembrane protein 1)
- IRF1 (interferon regulatory factor 1)
- ISG15 (ISG15 ubiquitin like modifier)
- ITK (IL2 inducible T cell kinase)
- KCNMA1 (potassium calcium-activated channel subfamily M alpha 1)
- LAMP1 (lysosome associated membrane protein 1)
- LAMP2 (lysosome associated membrane protein 2)
- LAPTM4B (lysosomal protein transmembrane 4 beta)
- LTBP1 (latent transforming growth factor beta binding protein 1)
- MAN2B1 (mannosidase alpha class 2B member 1)
- MAPK13 (mitogen-activated protein kinase 13)
- MEIS1 (Meis homeobox 1)
- MEIS2 (Meis homeobox 2)
- MXI1 (MAX interactor 1, dimerization protein)
- MXRA5 (matrix remodeling associated 5)
- MXRA7 (matrix remodeling associated 7)
- MYCN (MYCN proto-oncogene, bHLH transcription factor)
- NCAM1 (neural cell adhesion molecule 1)
- NDUFA1 (NADH:ubiquinone oxidoreductase subunit A1)
- NGRN (neugrin, neurite outgrowth associated)
- NIBAN1 (niban apoptosis regulator 1)
- NKG7 (natural killer cell granule protein 7)
- NME4 (NME/NM23 nucleoside diphosphate kinase 4)
- NTS (neurotensin)
- OS9 (OS9 endoplasmic reticulum lectin)
- PCOLCE2 (procollagen C-endopeptidase enhancer 2)
- PCP4 (Purkinje cell protein 4)
- PDZK1 (PDZ domain containing 1)
- PFKL (phosphofructokinase, liver type)
- PIGT (phosphatidylinositol glycan anchor biosynthesis class T)
- PLAAT4 (phospholipase A and acyltransferase 4)
- PLVAP (plasmalemma vesicle associated protein)
- POLR2L (RNA polymerase II, I and III subunit L)
- PRF1 (perforin 1)
- PSME1 (proteasome activator subunit 1)
- PTGS1 (prostaglandin-endoperoxide synthase 1)
- PTPRC (protein tyrosine phosphatase receptor type C)
- RBPMS (RNA binding protein, mRNA processing factor)
- RSAD2 (radical S-adenosyl methionine domain containing 2)
- S100A4 (S100 calcium binding protein A4)
- SEL1L3 (SEL1L family member 3)
- SERPING1 (serpin family G member 1)
- SFRP1 (secreted frizzled related protein 1)
- SHANK2 (SH3 and multiple ankyrin repeat domains 2)
- SLC6A8 (solute carrier family 6 member 8)
- SMARCA4 (SWI/SNF related BAF chromatin remodeling complex subunit ATPase 4)
- SOD2 (superoxide dismutase 2)
- STC1 (stanniocalcin 1)
- TENT5A (terminal nucleotidyltransferase 5A)
- TIMP3 (TIMP metallopeptidase inhibitor 3)
- TMEM147 (transmembrane protein 147)
- TMEM14B (transmembrane protein 14B)
- TNFSF10 (TNF superfamily member 10)
- TNS3 (tensin 3)
- TRBC1 (T cell receptor beta constant 1)
- TSPAN4 (tetraspanin 4)
- TSPAN7 (tetraspanin 7)
- TUSC3 (tumor suppressor candidate 3)
- TYROBP (transmembrane immune signaling adaptor TYROBP)
- UQCRQ (ubiquinol-cytochrome c reductase complex III subunit VII)

Down-regulated or lower (97):
- ACBD3 (acyl-CoA binding domain containing 3)
- APEX1 (apurinic/apyrimidinic endodeoxyribonuclease 1)
- ATMIN (ATM interactor)
- ATP1B1 (ATPase Na+/K+ transporting subunit beta 1)
- BUB3 (BUB3 mitotic checkpoint protein)
- CACYBP (calcyclin binding protein)
- CALML3 (calmodulin like 3)
- CAST (calpastatin)
- CCNA2 (cyclin A2)
- CCNB2 (cyclin B2)
- CCT5 (chaperonin containing TCP1 subunit 5)
- CD164 (CD164 molecule)
- CDC20 (cell division cycle 20)
- CEACAM5 (CEA cell adhesion molecule 5)
- CEMIP (cell migration inducing hyaluronidase 1)
- CHAC1 (ChaC glutathione specific gamma-glutamylcyclotransferase 1)
- CLTC (clathrin heavy chain)
- DCK (deoxycytidine kinase)
- DDIT4 (DNA damage inducible transcript 4)
- DNAJA1 (DnaJ heat shock protein family (Hsp40) member A1)
- EEF1D (eukaryotic translation elongation factor 1 delta)
- EIF3F (eukaryotic translation initiation factor 3 subunit F)
- EIF3H (eukaryotic translation initiation factor 3 subunit H)
- EIF3M (eukaryotic translation initiation factor 3 subunit M)
- EZH2 (enhancer of zeste 2 polycomb repressive complex 2 subunit)
- FZD10 (frizzled class receptor 10)
- GLS (glutaminase)
- HEATR1 (HEAT repeat containing 1)
- HSP90AA1 (heat shock protein 90 alpha family class A member 1)
- HSP90AB1 (heat shock protein 90 alpha family class B member 1)
- HSPA8 (heat shock protein family A (Hsp70) member 8)
- HSPD1 (heat shock protein family D (Hsp60) member 1)
- HSPH1 (heat shock protein family H (Hsp110) member 1)
- IER5 (immediate early response 5)
- IGHD (immunoglobulin heavy constant delta)
- IGHM (immunoglobulin heavy constant mu)
- IGL (immunoglobulin lambda locus)
- INAVA (innate immunity activator)
- IPO7 (importin 7)
- ITPKB (inositol-trisphosphate 3-kinase B)
- IVNS1ABP (influenza virus NS1A binding protein)
- JCHAIN (joining chain of multimeric IgA and IgM)
- KCTD12 (potassium channel tetramerization domain containing 12)
- KLK5 (kallikrein related peptidase 5)
- KRT15 (keratin 15)
- KRT17 (keratin 17)
- KRT6B (keratin 6B)
- KRT7 (keratin 7)
- LDHA (lactate dehydrogenase A)
- LDLR (low density lipoprotein receptor)
- LTF (lactotransferrin)
- MARCKS (myristoylated alanine rich protein kinase C substrate)
- MELK (maternal embryonic leucine zipper kinase)
- MKI67 (marker of proliferation Ki-67)
- MKNK2 (MAPK interacting serine/threonine kinase 2)
- MYO5C (myosin VC)
- NEFH (neurofilament heavy chain)
- NOP56 (NOP56 ribonucleoprotein)
- NUP50 (nucleoporin 50)
- OPN3 (opsin 3)
- OXA1L (OXA1L mitochondrial inner membrane insertase)
- PCLAF (PCNA clamp associated factor)
- PCNA (proliferating cell nuclear antigen)
- POU2AF1 (POU class 2 homeobox associating factor 1)
- PSMG1 (proteasome assembly chaperone 1)
- PUF60 (poly(U) binding splicing factor 60)
- RAE1 (ribonucleic acid export 1)
- RAN (RAN, member RAS oncogene family)
- RFTN1 (raftlin, lipid raft linker 1)
- RGS2 (regulator of G protein signaling 2)
- RNF38 (ring finger protein 38)
- SCGB2A2 (secretoglobin family 2A member 2)
- SERPINB2 (serpin family B member 2)
- SERPINB3 (serpin family B member 3)
- SLC38A1 (solute carrier family 38 member 1)
- SLC38A2 (solute carrier family 38 member 2)
- SMC4 (structural maintenance of chromosomes 4)
- SOX4 (SRY-box transcription factor 4)
- TACSTD2 (tumor associated calcium signal transducer 2)
- TBC1D4 (TBC1 domain family member 4)
- TCL1A (TCL1 family AKT coactivator A)
- TCN1 (transcobalamin 1)
- TFRC (transferrin receptor)
- TMEM97 (transmembrane protein 97)
- TNFRSF11B (TNF receptor superfamily member 11b)
- TOB1 (transducer of ERBB2, 1)
- TOP2A (DNA topoisomerase II alpha)
- TXLNA (taxilin alpha)
- TYMS (thymidylate synthetase)
- UGT2B17 (UDP glucuronosyltransferase family 2 member B17)
- VPREB1 (V-set pre-B cell surrogate light chain 1)
- XBP1 (X-box binding protein 1)
- YTHDF1 (YTH N6-methyladenosine RNA binding protein F1)
- YWHAB (tyrosine 3-monooxygenase/tryptophan 5-monooxygenase activation protein beta)
- YWHAE (tyrosine 3-monooxygenase/tryptophan 5-monooxygenase activation protein epsilon)
- ZC3H11A (zinc finger CCCH-type containing 11A)
- ZFP36L1 (ZFP36 like 1 zinc finger CCCH-type)

Set: LJP008 HCC515 24H-CGP-60474-10
